Gene set: BRD-K06750613_-666_A375_6.0_h_10.0_um
Species: Homo sapiens
Database: Harmonizome dataset LINCS L1000 CMAP Signatures of Differentially Expressed Genes for Small Molecules
Set type: small molecule perturbation
Association: gene-small molecule associations by differential expression of gene following small molecule perturbation
Measurement: gene expression by L1000 assay

Increased expression (84):
H2BC5, GAS1, LOC399491, DDIT3, LOX, HDAC9, TRPS1, LUM, MYBL1, LETMD1, SNHG32, TNFAIP6, GSE1, BBLN, DSP, STC2, NIBAN1, ACBD3, ATF4, PPOX, SRD5A1, GREM1, MELK, RIOK3, OGT,
XBP1, STX1A, PDE4DIP, CCL5, XYLT1, CACNA1A, RAD9A, ASS1, ITGBL1, QPCT, DNAJB2, NPTXR, COL1A1, RELB, SLC35E2B, TSPO, ARHGEF2, EIF4A2, H2BC4, CCL20, H1-2, CROCCP2, PNKP, DDB2, SORBS2,
H2AC6, SLC38A2, BGN, VDR, MTA1, HNRNPA1, ADD3, CCNG2, PKD1P1, TNFRSF11B, FNTA, TRD, CDK19, KHDC4, 1060P11.3, CEMIP2, COL11A1, SULF1, PPP2R5C, CENPU, GDF15, H2BC12, ADO, MARF1, KIAA0753,
HSD17B11, MICAL2, H2BC12L, RETREG2, THBS2, LOC100505650, RFC5, CEMIP, COMP

Decreased expression (52):
- ADAMTS1 (ADAM metallopeptidase with thrombospondin type 1 motif 1)
- ADRB2 (adrenoceptor beta 2)
- ALDH1A2 (aldehyde dehydrogenase 1 family member A2)
- ARHGDIB (Rho GDP dissociation inhibitor beta)
- B3GNT2 (UDP-GlcNAc:betaGal beta-1,3-N-acetylglucosaminyltransferase 2)
- BASP1 (brain abundant membrane attached signal protein 1)
- C1QB (complement C1q B chain)
- CALD1 (caldesmon 1)
- CCN1 (cellular communication network factor 1)
- CCN2 (cellular communication network factor 2)
- CCND2 (cyclin D2)
- CHGB (chromogranin B)
- COL3A1 (collagen type III alpha 1 chain)
- COL4A5 (collagen type IV alpha 5 chain)
- COL4A6 (collagen type IV alpha 6 chain)
- CTSC (cathepsin C)
- CYB5A (cytochrome b5 type A)
- DSE (dermatan sulfate epimerase)
- FCGBP (Fc gamma binding protein)
- FERMT2 (FERM domain containing kindlin 2)
- FGFBP1 (fibroblast growth factor binding protein 1)
- FLRT3 (fibronectin leucine rich transmembrane protein 3)
- GCLM (glutamate-cysteine ligase modifier subunit)
- GLIPR1 (GLI pathogenesis related 1)
- GLRX (glutaredoxin)
- GM2A (ganglioside GM2 activator)
- GRB2 (growth factor receptor bound protein 2)
- GRWD1 (glutamate rich WD repeat containing 1)
- HSPA1A (heat shock protein family A (Hsp70) member 1A)
- ID3 (inhibitor of DNA binding 3)
- IFITM2 (interferon induced transmembrane protein 2)
- IFITM3 (interferon induced transmembrane protein 3)
- KCTD12 (potassium channel tetramerization domain containing 12)
- LAPTM4B (lysosomal protein transmembrane 4 beta)
- LAPTM5 (lysosomal protein transmembrane 5)
- LRPAP1 (LDL receptor related protein associated protein 1)
- LTF (lactotransferrin)
- MLLT11 (MLLT11 transcription factor 7 cofactor)
- MRPS7 (mitochondrial ribosomal protein S7)
- PALLD (palladin, cytoskeletal associated protein)
- PCP4 (Purkinje cell protein 4)
- POLR3G (RNA polymerase III subunit G)
- PTGDS (prostaglandin D2 synthase)
- RPS6KA1 (ribosomal protein S6 kinase A1)
- SERPING1 (serpin family G member 1)
- SGK1 (serum/glucocorticoid regulated kinase 1)
- SIK1 (salt inducible kinase 1)
- SRI (sorcin)
- TMEM50B (transmembrane protein 50B)
- TNFSF10 (TNF superfamily member 10)
- TSEN2 (tRNA splicing endonuclease subunit 2)
- WT1 (WT1 transcription factor)
